BRD-K02113016_AZD2281 (KU59436)_NCIH2073_6.0_h_44.4_um
Homo sapiens, Harmonizome dataset LINCS L1000 CMAP Signatures of Differentially Expressed Genes for Small Molecules

Set type: small molecule perturbation
Association: gene-small molecule associations by differential expression of gene following small molecule perturbation
Measurement: gene expression by L1000 assay

Increased expression (39):
- SFTPB (surfactant protein B)
- IGFBP2 (insulin like growth factor binding protein 2)
- BANK1 (B cell scaffold protein with ankyrin repeats 1)
- SCGB1A1 (secretoglobin family 1A member 1)
- IKZF1 (IKAROS family zinc finger 1)
- CLCA2 (chloride channel accessory 2)
- KLF4 (KLF transcription factor 4)
- PRTN3 (proteinase 3)
- TSPAN13 (tetraspanin 13)
- VLDLR (very low density lipoprotein receptor)
- TSC22D1 (TSC22 domain family member 1)
- SFN (stratifin)
- ADAM10 (ADAM metallopeptidase domain 10)
- HP (haptoglobin)
- XIST (X inactive specific transcript)
- S100A12 (S100 calcium binding protein A12)
- GNA11 (G protein subunit alpha 11)
- KAZN (kazrin, periplakin interacting protein)
- PXMP2 (peroxisomal membrane protein 2)
- TRAF3IP2 (TRAF3 interacting protein 2)
- PLCB3 (phospholipase C beta 3)
- MAMLD1 (mastermind like domain containing 1)
- EEF2 (eukaryotic translation elongation factor 2)
- GYPC (glycophorin C (Gerbich blood group))
- SLC1A3 (solute carrier family 1 member 3)
- ID2 (inhibitor of DNA binding 2)
- S100A9 (S100 calcium binding protein A9)
- CDH3 (cadherin 3)
- HILPDA (hypoxia inducible lipid droplet associated)
- CCN3 (cellular communication network factor 3)
- S100A11 (S100 calcium binding protein A11)
- 1060P11.3
- LAPTM4B (lysosomal protein transmembrane 4 beta)
- GLS (glutaminase)
- EXOSC4 (exosome component 4)
- GALNT14 (polypeptide N-acetylgalactosaminyltransferase 14)
- SERPINA1 (serpin family A member 1)
- BAALC (BAALC binder of MAP3K1 and KLF4)
- TSKU (tsukushi, small leucine rich proteoglycan)

Decreased expression (70):
- TUBA1A (tubulin alpha 1a)
- CYB5A (cytochrome b5 type A)
- PCDH9 (protocadherin 9)
- COL1A1 (collagen type I alpha 1 chain)
- CAST (calpastatin)
- SFRP4 (secreted frizzled related protein 4)
- COL5A1 (collagen type V alpha 1 chain)
- COL10A1 (collagen type X alpha 1 chain)
- TFAP2A (transcription factor AP-2 alpha)
- PCM1 (pericentriolar material 1)
- PDGFRL (platelet derived growth factor receptor like)
- ACAA2 (acetyl-CoA acyltransferase 2)
- ZNF185 (zinc finger protein 185 with LIM domain)
- LHFPL6 (LHFPL tetraspan subfamily member 6)
- CXCL14 (C-X-C motif chemokine ligand 14)
- CSRP1 (cysteine and glycine rich protein 1)
- CHIC2 (cysteine rich hydrophobic domain 2)
- NAV2 (neuron navigator 2)
- CTSK (cathepsin K)
- POLB (DNA polymerase beta)
- CNDP2 (carnosine dipeptidase 2)
- CD52 (CD52 molecule)
- CPE (carboxypeptidase E)
- FST (follistatin)
- PHLDA1 (pleckstrin homology like domain family A member 1)
- FGFR2 (fibroblast growth factor receptor 2)
- SUPV3L1 (Suv3 like RNA helicase)
- GLIPR1 (GLI pathogenesis related 1)
- PSPH (phosphoserine phosphatase)
- DDX3Y (DEAD-box helicase 3 Y-linked)
- AZGP1 (alpha-2-glycoprotein 1, zinc-binding)
- TAGLN (transgelin)
- DCN (decorin)
- COL5A2 (collagen type V alpha 2 chain)
- NR2F1 (nuclear receptor subfamily 2 group F member 1)
- CALD1 (caldesmon 1)
- PEG10 (paternally expressed 10)
- SGCE (sarcoglycan epsilon)
- UBE2E3 (ubiquitin conjugating enzyme E2 E3)
- ZNF532 (zinc finger protein 532)
- SRGN (serglycin)
- ACTG2 (actin gamma 2, smooth muscle)
- STK10 (serine/threonine kinase 10)
- SOX9 (SRY-box transcription factor 9)
- SERPINB5 (serpin family B member 5)
- FILIP1L (filamin A interacting protein 1 like)
- HSPA1A (heat shock protein family A (Hsp70) member 1A)
- FN1 (fibronectin 1)
- CD36 (CD36 molecule (CD36 blood group))
- ADI1 (acireductone dioxygenase 1)
- MPC1 (mitochondrial pyruvate carrier 1)
- ROBO1 (roundabout guidance receptor 1)
- PLK1 (polo like kinase 1)
- CLGN (calmegin)
- FABP4 (fatty acid binding protein 4)
- SPINK1 (serine peptidase inhibitor Kazal type 1)
- HOPX (HOP homeobox)
- TMX4 (thioredoxin related transmembrane protein 4)
- MMD (monocyte to macrophage differentiation associated)
- ARL6IP1 (ARL6 interacting reticulophagy regulator 1)
- HTRA1 (HtrA serine peptidase 1)
- SPOCK1 (SPARC (osteonectin), cwcv and kazal like domains proteoglycan 1)
- KIF20A (kinesin family member 20A)
- XPNPEP1 (X-prolyl aminopeptidase 1)
- FLRT2 (fibronectin leucine rich transmembrane protein 2)
- ASPN (asporin)
- FABP5 (fatty acid binding protein 5)
- TSPYL5 (TSPY like 5)
- CDH11 (cadherin 11)
- SCUBE2 (signal peptide, CUB domain and EGF like domain containing 2)
